# BRD-K59317601_INK-128_PC3_24_h_3.33_um

Organism: Homo sapiens
Source: Harmonizome dataset LINCS L1000 CMAP Signatures of Differentially Expressed Genes for Small Molecules
Set type: small molecule perturbation
Association: gene-small molecule associations by differential expression of gene following small molecule perturbation
Measurement: gene expression by L1000 assay

Increased expression (88):
1060P11.3, ADAMTS5, ADGRE5, AHR, ATP6AP1, ATP6V1C1, ATP9A, AVPI1, BIK, CCN2, CCPG1, CPB1, CPM, CTSA, CTSB, CTSK, DAB2, DCLK1, DNAJC6, DST, EMP1, ENPP2, EPCAM, ETS2, FUCA1,
GADD45B, GALC, GPNMB, GPR137B, GPRC5A, GRN, GULP1, HBP1, HLA-DQA1, HNMT, IDE, IFITM1, IRS1, ITGAV, ITGB5, JAG1, KCNJ2, KYNU, LAMP2, LBH, LGR4, MAFF, MAN1C1, MCOLN1, MEIS1,
MET, MFAP5, MGLL, MXI1, MYOF, NEAT1, NET1, NPC1, P4HTM, PDGFD, PIK3IP1, PLA2G7, PLAU, PLCB4, PLD3, PLEKHA5, PLPP2, PLXNA1, PROM1, PRSS23, RAPGEF2, RB1CC1, S100P, SELENOP, SERINC3,
SIK1, SLC16A6, SQSTM1, TCTN1, TFAP2A, TFPI, TNFSF10, TPP1, TSPAN1, TSPAN4, TXNIP, VAT1, VNN1

Decreased expression (53):
- SLN (sarcolipin)
- PXDN (peroxidasin)
- TYMS (thymidylate synthetase)
- S100A9 (S100 calcium binding protein A9)
- POLE2 (DNA polymerase epsilon 2, accessory subunit)
- JPT1 (Jupiter microtubule associated homolog 1)
- AK4 (adenylate kinase 4)
- SRSF3 (serine and arginine rich splicing factor 3)
- BNIP3 (BCL2 interacting protein 3)
- SKP2 (S-phase kinase associated protein 2)
- LMNB1 (lamin B1)
- PAICS (phosphoribosylaminoimidazole carboxylase and phosphoribosylaminoimidazolesuccinocarboxamide synthase)
- EZH2 (enhancer of zeste 2 polycomb repressive complex 2 subunit)
- TTN (titin)
- TNNC1 (troponin C1, slow skeletal and cardiac type)
- SUV39H1 (SUV39H1 histone lysine methyltransferase)
- ITM2A (integral membrane protein 2A)
- ODC1 (ornithine decarboxylase 1)
- CKS2 (CDC28 protein kinase regulatory subunit 2)
- DTL (denticleless E3 ubiquitin protein ligase adapter)
- KRT14 (keratin 14)
- GINS1 (GINS complex subunit 1)
- KRT10 (keratin 10)
- DBI (diazepam binding inhibitor, acyl-CoA binding protein)
- EBP (EBP cholestenol delta-isomerase)
- MAL (mal, T cell differentiation protein (MAL blood group))
- ICMT (isoprenylcysteine carboxyl methyltransferase)
- JMJD6 (jumonji domain containing 6, arginine demethylase and lysine hydroxylase)
- PFKP (phosphofructokinase, platelet)
- PPIC (peptidylprolyl isomerase C)
- PCNA (proliferating cell nuclear antigen)
- GINS2 (GINS complex subunit 2)
- CDC25A (cell division cycle 25A)
- CCND2 (cyclin D2)
- STAT1 (signal transducer and activator of transcription 1)
- TF (transferrin)
- NME1 (NME/NM23 nucleoside diphosphate kinase 1)
- PCLAF (PCNA clamp associated factor)
- MCM10 (minichromosome maintenance 10 replication initiation factor)
- TOP2A (DNA topoisomerase II alpha)
- MYCBP (MYC binding protein)
- PLOD2 (procollagen-lysine,2-oxoglutarate 5-dioxygenase 2)
- MCM3 (minichromosome maintenance complex component 3)
- TFDP1 (transcription factor Dp-1)
- KRT5 (keratin 5)
- S100A10 (S100 calcium binding protein A10)
- H2AX (H2A.X variant histone)
- CSTA (cystatin A)
- CA12 (carbonic anhydrase 12)
- RAD51C (RAD51 paralog C)
- MCM6 (minichromosome maintenance complex component 6)
- SFN (stratifin)
- PHGDH (phosphoglycerate dehydrogenase)
